CRCGN008_HEPG2_24H:C14
Homo sapiens, Harmonizome dataset Carcinogenome Chemical Perturbation Carcinogenicity Signatures

bromodichloromethane 20.1 um perturbation at 24 h in HEPG2 (Carcinogenome)

Set type: small molecule perturbation
Association: gene-small molecule perturbation associations by differential expression of gene following small molecule perturbation
Measurement: gene expression by L1000 assay

Increased expression (25):
- CBR3 (carbonyl reductase 3)
- INPP4B (inositol polyphosphate-4-phosphatase type II B)
- MOK (MOK protein kinase)
- DYNLT3 (dynein light chain Tctex-type 3)
- PPARG (peroxisome proliferator activated receptor gamma)
- FZD7 (frizzled class receptor 7)
- KCNK1 (potassium two pore domain channel subfamily K member 1)
- GPER1 (G protein-coupled estrogen receptor 1)
- CCL2 (C-C motif chemokine ligand 2)
- PLS1 (plastin 1)
- TIAM1 (TIAM Rac1 associated GEF 1)
- NMU (neuromedin U)
- ANO1 (anoctamin 1)
- DNMT3A (DNA methyltransferase 3 alpha)
- PLSCR3 (phospholipid scramblase 3)
- BIRC2 (baculoviral IAP repeat containing 2)
- PAF1 (PAF1 component of Paf1/RNA polymerase II complex)
- EPHA3 (EPH receptor A3)
- BZW2 (basic leucine zipper and W2 domains 2)
- CYCS (cytochrome c, somatic)
- TLR4 (toll like receptor 4)
- METRN (meteorin, glial cell differentiation regulator)
- PSIP1 (PC4 and SRSF1 interacting protein 1)
- TBP (TATA-box binding protein)
- MAPKAPK2 (MAPK activated protein kinase 2)

Decreased expression (24):
FASTKD5, CD320, TUBB6, PCNA, DHRS7, IARS2, LDHD, DUSP11, SLC35F2, PKIG, TLCD3A, CCNB2, TM9SF3, FABP5, CASP7, OXA1L, SNX11, CCNB1, ERO1A, PRPF4, SESN1, REEP5, LYRM1, PIGG
